VU0152100
Homo sapiens, Harmonizome dataset DeepCoverMOA Drug Mechanisms of Action

Link: https://pubchem.ncbi.nlm.nih.gov/compound/864492
Set type: drug perturbation
Association: gene-small molecule associations by differential expression of gene following small molecule perturbation
Measurement: protein expression by mass spectrometry

High expression (100):
- DIXDC1 (DIX domain containing 1)
- COL17A1 (collagen type XVII alpha 1 chain)
- MSL3B (MSL complex subunit 3B)
- PMS2 (PMS1 homolog 2, mismatch repair system component)
- MYL11 (myosin light chain 11)
- PIEZO2 (piezo type mechanosensitive ion channel component 2)
- SS18L1 (SS18L1 subunit of BAF chromatin remodeling complex)
- FDFT1 (farnesyl-diphosphate farnesyltransferase 1)
- TNFRSF21 (TNF receptor superfamily member 21)
- CLTA (clathrin light chain A)
- TMEM128 (transmembrane protein 128)
- HFE (homeostatic iron regulator)
- SPCS1 (signal peptidase complex subunit 1)
- ESAM (endothelial cell adhesion molecule)
- NFE2L3 (NFE2 like bZIP transcription factor 3)
- DEAF1 (DEAF1 transcription factor)
- SLC1A3 (solute carrier family 1 member 3)
- DCLRE1A (DNA cross-link repair 1A)
- FAM171A1 (family with sequence similarity 171 member A1)
- NCOA1 (nuclear receptor coactivator 1)
- GPD1 (glycerol-3-phosphate dehydrogenase 1)
- ZFAND3 (zinc finger AN1-type containing 3)
- ZWINT (ZW10 interacting kinetochore protein)
- HNRNPA1 (heterogeneous nuclear ribonucleoprotein A1)
- POLH (DNA polymerase eta)
- SLC31A1 (solute carrier family 31 member 1)
- DMTF1 (cyclin D binding myb like transcription factor 1)
- GNG5 (G protein subunit gamma 5)
- ZXDC (ZXD family zinc finger C)
- PRSS8 (serine protease 8)
- TP73 (tumor protein p73)
- BLOC1S3 (biogenesis of lysosomal organelles complex 1 subunit 3)
- HGH1 (HGH1 cochaperone)
- RARG (retinoic acid receptor gamma)
- SIPA1L2 (signal induced proliferation associated 1 like 2)
- NAT9 (N-acetyltransferase 9)
- ARHGEF10L (Rho guanine nucleotide exchange factor 10 like)
- ARMC7 (armadillo repeat containing 7)
- CD320 (CD320 molecule)
- RAB11A (RAB11A, member RAS oncogene family)
- MED30 (mediator complex subunit 30)
- COA5 (cytochrome c oxidase assembly factor 5)
- RASSF3 (Ras association domain family member 3)
- PLA2G12A (phospholipase A2 group XIIA)
- POLE4 (DNA polymerase epsilon 4, accessory subunit)
- GLI2 (GLI family zinc finger 2)
- USP53 (ubiquitin specific peptidase 53)
- DOHH (deoxyhypusine hydroxylase)
- COPZ1 (coat protein complex I subunit zeta 1)
- PTPRU (protein tyrosine phosphatase receptor type U)
- MINDY4 (MINDY lysine 48 deubiquitinase 4)
- GON7 (GON7 subunit of KEOPS complex)
- PDE7A (phosphodiesterase 7A)
- BAIAP2 (BAR/IMD domain containing adaptor protein 2)
- FAM110A (family with sequence similarity 110 member A)
- KLHL9 (kelch like family member 9)
- ARHGAP45 (Rho GTPase activating protein 45)
- MED8 (mediator complex subunit 8)
- AUNIP (aurora kinase A and ninein interacting protein)
- TSPAN4 (tetraspanin 4)
- FAM241B (family with sequence similarity 241 member B)
- TPK1 (thiamin pyrophosphokinase 1)
- TRAK2 (trafficking kinesin protein 2)
- SCLT1 (sodium channel and clathrin linker 1)
- PCNX1 (pecanex 1)
- KIAA0232 (KIAA0232)
- FEZ2 (fasciculation and elongation protein zeta 2)
- GUCD1 (guanylyl cyclase domain containing 1)
- ALDH1L1 (aldehyde dehydrogenase 1 family member L1)
- ESCO1 (establishment of sister chromatid cohesion N-acetyltransferase 1)
- LYRM2 (LYR motif containing 2)
- AXIN2 (axin 2)
- ARID3A (AT-rich interaction domain 3A)
- CCNA1 (cyclin A1)
- IFITM3 (interferon induced transmembrane protein 3)
- SAMD4A (sterile alpha motif domain containing 4A)
- RFX2 (regulatory factor X2)
- PHF20 (PHD finger protein 20)
- ZSCAN31 (zinc finger and SCAN domain containing 31)
- GTF3C6 (general transcription factor IIIC subunit 6)
- RIOX1 (ribosomal oxygenase 1)
- RPL37A (ribosomal protein L37a)
- CFAP97 (cilia and flagella associated protein 97)
- CLCN2 (chloride voltage-gated channel 2)
- CCDC91 (coiled-coil domain containing 91)
- HAUS7 (HAUS augmin like complex subunit 7)
- CC2D2A (coiled-coil and C2 domain containing 2A)
- NDFIP1 (Nedd4 family interacting protein 1)
- METTL25 (methyltransferase like 25)
- E2F7 (E2F transcription factor 7)
- COX7A2L (cytochrome c oxidase subunit 7A2 like)
- MNT (MAX network transcriptional repressor)
- CENPP (centromere protein P)
- MAP3K20 (mitogen-activated protein kinase kinase kinase 20)
- KHK (ketohexokinase)
- EIF3K (eukaryotic translation initiation factor 3 subunit K)
- CCDC14 (coiled-coil domain containing 14)
- ERICH5 (glutamate rich 5)
- DDTL (D-dopachrome tautomerase like)
- CCDC97 (coiled-coil domain containing 97)

Low expression (100):
CYP1A1, ZBED6, JUN, NUDT18, PSMC1, SMO, TMOD1, DNAH6, CRCP, SPTA1, PPM1L, GREB1, NPHP3, ERCC6, SERPINE1, ATL1, ZBTB12, FBXW8, BHLHA15, CUX1, GIGYF1, PCMTD1, TNNI3, COL6A3, CREB3L2,
CNNM1, SERAC1, CACNB3, IGFBP3, ELK1, ADCY9, ZNF888, P2RX4, LRP10, GALNT5, CERS4, TMEM62, RBL2, KMT5B, PPP1R16A, LAMA3, COX19, IQCE, H1-0, PPP1R15A, TMSB10, CCPG1, RASSF2, ICAM5, KCNAB2,
XRCC5, SLC19A2, TMEM184C, ADGRF1, ZNF184, BTBD8, CASP10, BAIAP3, RNF139, ZNF503, FABP6, NR1D1, CHRD, CELSR1, CDKN1A, TMEM263, MGAT4B, KLHL29, ELK3, SLC38A7, ANKRD36C, EDEM2, ABCC3, TCEA2, MAN2C1,
FAU, ARL6IP4, ZNF689, CLSTN3, JMJD8, TCHP, ZNF808, C4orf33, CPNE5, EGR1, KSR2, RGL3, TPST2, TMEM179B, NLGN2, TTC9, OAF, CCNQ, INAVA, MBOAT1, ARG2, SLC6A6, HMGA2, B2M, ABRACL
